Organism: Homo sapiens
Source: Enrichr library RNAseq Automatic GEO Signatures Human
Set type: genes differentially expressed between conditions of a GEO RNA-seq study

Up-regulated or higher (250):
AC240274.1, ACTN4, ADAR, ADCY9, ADNP2, AFDN, AFTPH, AGPAT1, AHDC1, ANKRD28, ANKS1A, ARHGAP35, ARHGAP5, ARHGEF10, ARID1A, ARID3A, ASAP3, ASH1L, ATF6B, ATOSA, ATXN1, B4GALNT3, BAP1, BCLAF3, BRPF3,
BTBD7, C14orf132, C19orf47, C2CD3, CACNA1B, CAPN7, CARD10, CASKIN2, CBX4, CCNG2, CDC16, CDC42BPB, CDC42BPG, CDK5RAP2, CDKN1A, CELSR3, CEP170B, CHD5, CIC, CIT, COL18A1, COL1A1, COL6A1, COL6A2, CREBBP,
CRMP1, CRTC1, CSNK1D, CT476828.20, DAXX, DCAF5, DDX42, DENND1A, DGKH, DGKZ, DMXL1, DNAJC5, DNMT3A, DPY19L4, DPYSL4, DTNBP1, DUSP7, DYNLL2, DYRK1A, DZIP1, EEF1A2, EEFSEC, ENGASE, ERF, EXOC3,
FAM168B, FAM193B, FBRS, FBXL19, FLG, GIGYF1, GPAT4, GPR153, GPX3, GRAMD4, GRIPAP1, GTF2IP13, H2BC8, HAPSTR1, HEXIM1, HIPK1, HIPK2, HLA-B, HLA-C, HOXA9, HOXB3, HOXD9, HSPA2, ID2, ID4,
IGF2, ILRUN, INHBB, KAT5, KBTBD2, KCTD15, KDM3B, KPNA4, LAMC3, LARP1, LRRC4B, MAFK, MAP3K9, MARF1, MBD1, MED13L, MEPCE, MLLT10, MSI2, MTA3, MTOR, MUC16, NBPF10, NBPF11, NBPF12,
NBPF14, NBPF15, NBPF19, NBPF20, NBPF25P, NBPF8, NBPF9, NCK2, NEDD4L, NELFB, NEURL4, NFATC3, NIBAN2, NOTCH1, NOTCH3, NOVA2, NSMF, NTN1, OXSR1, PAXIP1, PBRM1, PCCA, PCDHGB5, PCNT, PGAP1,
PGAP6, PGBD5, PHF21B, PHF23, PHLDA3, PKP4, PLCB3, PLEC, PLXNA3, PNPLA2, PPP1R12C, PPP1R13B, PPP1R21, PPP1R9B, PRDM4, PTPN12, PUDP, RAB15, RALBP1, RALGAPA2, RC3H2, RFLNB, RP11-216M21.1, RPS6KA2, RRAGC,
RYBP, SACK1H, SAMD4B, SENP3, SEPTIN3, SETD1A, SFMBT2, SH3BP5L, SH3GLB2, SH3PXD2B, SHISAL1, SIX2, SLC12A4, SLC22A15, SLC6A11, SLC9A6, SMG6, SMURF1, SPIN1, SPINDOC, SPINT2, STARD9, SUMO3, SWAP70, SYT1,
TAB2, TAOK2, TBL1XR1, TENT4B, TERF2, TEX261, TFE3, TGFBR1, TMEM214, TNK2, TP53INP2, TPP1, TRA2A, TRIP10, TRIP12, TSC2, TSHZ1, TULP4, U2AF2, UBP1, UBQLN4, UPF2, USP32, VAV2, VEZF1,
VKORC1L1, WAC, WBP1L, WDR59, WDR90, XPO7, YY1AP1, ZBTB18, ZBTB7B, ZDHHC11B, ZFTA, ZIK1, ZNF142, ZNF395, ZNF486, ZNF514, ZNF525, ZNF607, ZNF609, ZNF641, ZNF717, ZNF76, ZNF767P, ZNF768, ZNF83

Down-regulated or lower (250):
ACLY ADSL ADSS2 AFF2 AGFG1 ANAPC5 ANOS1 ARF1 ASPM ASTN1 ATF4 ATP2A2 ATP5F1B ATP5F1C ATP5MC2 ATP5PO BASP1 BCAT1 BLM BRCA1 BRI3BP BTF3 CAND1 CCND2 CCT2
CCT4 CCT8 CDC27 CDC45 CENPF CENPH CEP170 COASY COX5A CREB3L2 CRKL CS DARS2 DDX17 DDX21 DDX46 DEGS1 DESI2 DHFR DHX36 DIMT1 DNAJC7 DNMT1 DTL DYRK2
EEA1 EFTUD2 EGLN1 EIF2D EIF3A EIF3D EIF3E EIF3K EIF3L EIF3M EIF4B ENAH EPRS1 ETNK1 EWSR1 EXOC8 FAM216A FANCI FBL FBN2 FBXO28 FDFT1 FEM1B FKBP10 GAPDH
GART GDI2 GGPS1 GK GLA GNPAT GSTP1 GTPBP4 H2BC26 H3-3A HACD3 HEATR1 HEXB HMGCS1 HNRNPA1 HNRNPDL HNRNPU HOXA13 HSPA1B IARS2 IDI1 IPO5 IQGAP1 IQGAP2 IREB2
IRS4 IVNS1ABP JAKMIP2 KIF2A KLHL15 KPNB1 KRR1 LAMA4 LAMB1 LARS1 LBR LDHA LDHB LGR5 LPGAT1 LSAMP LSM12 LTA4H MAP1B MED1 METAP2 MFF MGST1 MID1 MPHOSPH9
MPI MRPL42 MRPS27 MRPS30 MTR MTREX MYC MYOM2 NAA25 NACA NAP1L1 NDRG1 NEFL NIBAN1 NIPSNAP1 NOLC1 NPM1 NSA2 NT5C3B NUP133 NUP155 NVL OXCT1 PA2G4 PARP1
PAWR PCBP2 PDZD8 PEBP1 PEG10 PGR PHB2 PKM PLS3 PPA1 PPP1R15B PRC1 PRDX6 PRKAG1 PROM1 PRR14L PSMA4 PSMB3 PTGES3 PTPN14 PXDN RACK1 RBBP7 RO60 RP1-34B20.21
RP5-862P8.2 RP6-24A23.6 RPL11 RPL14 RPL17 RPL19 RPL23 RPL23A RPL24 RPL27 RPL28 RPL3 RPL37 RPL38 RPL3P4 RPL4 RPL41P2 RPL5 RPL6 RPL7 RPLP0 RPLP1 RPS11 RPS15A RPS16
RPS17 RPS18 RPS23 RPS24 RPS26 RPS4X RPS5 RPS6 RPS8 RUNX1T1 RYR2 SCML1 SCN9A SDE2 SHMT2 SINHCAF SKP2 SLC1A3 SLC25A3 SLC38A1 SLITRK5 SNRPD3 SQLE SRP9 ST13
STRAP TARBP1 TICRR TMBIM6 TNC TOMM20 TPR TSC22D3 TTC13 TUBA1B TUBG1 TXN UACA UBA52 UBE2N URB2 VDAC1 VIM WBP11 WNK1 XPNPEP3 XPOT XRCC6 ZNF121 ZNF711

Gene list: Untranslated Region Allow Cpds-Rna-Seq GSE105170 1
Study: GSE105170
